Organism: Homo sapiens
Source: Enrichr library LINCS L1000 Chem Pert
Set type: genes differentially expressed after treatment with a drug or compound
Resource: https://clue.io/

Up-regulated or higher (118):
NREP APIP PTPRC HNRNPH2 DNTTIP2 CCND2 CLEC16A ARIH1 C10orf95 ITIH3 EDA APEH HSPH1 PRCP CEP68 CTSS ANKRA2 ANGEL2 ETAA1 C1orf35 CCNA2 ABRAXAS2 TEDC2 CLU GNB5
DLGAP2 EIF4B C3orf36 MTERF3 AGRN BFSP2 STX1A BBIP1 CNNM3 IGHM ISOC1 CALCRL MLLT11 COPS8 DST FOXC2 KANSL1L MIA2 XK CPN2 BMP10 GRK6 DCTD CHRDL1 OGG1
CA12 CLDN15 P2RY2 GADD45A DSG2 BATF ATP5MJ KATNA1 ALDH7A1 FAM53C CCNA1 FOSL2 AASS AMIGO2 FKBP3 ZNF586 CASQ2 MCOLN1 GYG2 MAP3K4 EPOR C2orf68 ARHGAP28 TCP11L1 EPS8L1
FBXL12 BCL6 STUM NPRL2 DNAH3 ABR FAH NAXD ATP6V0A2 COPS7B MELK IFT122 CREG1 CALM3 AAK1 ATRX BCL7C ARPC2 DICER1 GOLGA1 FPGS ELOC C11orf71 H2AX ENSA
CCDC144A APBA1 CAPRIN1 COL18A1 AKR1C2 ABCC8 PATJ COL4A3 EXOG TMEM97 C2CD2L ATN1 COPZ2 APOE PWP1 CORO1A BMP15 DNMT3L

Down-regulated or lower (79):
- AASDHPPT (aminoadipate-semialdehyde dehydrogenase-phosphopantetheinyl transferase)
- ACTR2 (actin related protein 2)
- ADM (adrenomedullin)
- AKR1C1 (aldo-keto reductase family 1 member C1)
- AP2S1 (adaptor related protein complex 2 subunit sigma 1)
- APC2 (APC regulator of Wnt signaling pathway 2)
- APOBEC1 (apolipoprotein B mRNA editing enzyme catalytic subunit 1)
- APOBEC3G (apolipoprotein B mRNA editing enzyme catalytic subunit 3G)
- ARFIP1 (ARF interacting protein 1)
- ASGR1 (asialoglycoprotein receptor 1)
- ASMT (acetylserotonin O-methyltransferase)
- ATP2A3 (ATPase sarcoplasmic/endoplasmic reticulum Ca2+ transporting 3)
- ATP6V1C1 (ATPase H+ transporting V1 subunit C1)
- ATP9A (ATPase phospholipid transporting 9A)
- ATXN7L1 (ataxin 7 like 1)
- AUP1 (AUP1 lipid droplet regulating VLDL assembly factor)
- AZIN1 (antizyme inhibitor 1)
- BBS7 (Bardet-Biedl syndrome 7)
- BHLHE40 (basic helix-loop-helix family member e40)
- BMP7 (bone morphogenetic protein 7)
- C6orf62 (chromosome 6 open reading frame 62)
- CALML3 (calmodulin like 3)
- CASP3 (caspase 3)
- CCL5 (C-C motif chemokine ligand 5)
- CD207 (CD207 molecule)
- CDHR1 (cadherin related family member 1)
- CDV3 (CDV3 homolog)
- CISD1 (CDGSH iron sulfur domain 1)
- CLCNKB (chloride voltage-gated channel Kb)
- CMAS (cytidine monophosphate N-acetylneuraminic acid synthetase)
- COA1 (cytochrome c oxidase assembly factor 1)
- COMT (catechol-O-methyltransferase)
- CROCC (ciliary rootlet coiled-coil, rootletin)
- CSPG5 (chondroitin sulfate proteoglycan 5)
- CUL9 (cullin 9)
- CYTH1 (cytohesin 1)
- DAXX (death domain associated protein)
- DDX3X (DEAD-box helicase 3 X-linked)
- DEGS1 (delta 4-desaturase, sphingolipid 1)
- DMAC2L (distal membrane arm assembly component 2 like)
- DNAJC4 (DnaJ heat shock protein family (Hsp40) member C4)
- EIF1B (eukaryotic translation initiation factor 1B)
- EMC7 (ER membrane protein complex subunit 7)
- ERAP1 (endoplasmic reticulum aminopeptidase 1)
- FAM149B1 (family with sequence similarity 149 member B1)
- FHL1 (four and a half LIM domains 1)
- FTSJ1 (FtsJ RNA 2'-O-methyltransferase 1)
- GAA (alpha glucosidase)
- GABRA4 (gamma-aminobutyric acid type A receptor subunit alpha4)
- GAPDH (glyceraldehyde-3-phosphate dehydrogenase)
- GPR137 (G protein-coupled receptor 137)
- H3C8 (H3 clustered histone 8)
- HILPDA (hypoxia inducible lipid droplet associated)
- IL4R (interleukin 4 receptor)
- JMJD6 (jumonji domain containing 6, arginine demethylase and lysine hydroxylase)
- METRN (meteorin, glial cell differentiation regulator)
- MNAT1 (MNAT1 component of CDK activating kinase)
- MTCL1 (microtubule crosslinking factor 1)
- MVB12B (multivesicular body subunit 12B)
- NR3C1 (nuclear receptor subfamily 3 group C member 1)
- OR7C1 (olfactory receptor family 7 subfamily C member 1)
- PCLAF (PCNA clamp associated factor)
- PCM1 (pericentriolar material 1)
- PHKB (phosphorylase kinase regulatory subunit beta)
- PPP1R14B (protein phosphatase 1 regulatory inhibitor subunit 14B)
- PRKAR1B (protein kinase cAMP-dependent type I regulatory subunit beta)
- PUM2 (pumilio RNA binding family member 2)
- RBM48 (RNA binding motif protein 48)
- RFX5 (regulatory factor X5)
- SH3BP5 (SH3 domain binding protein 5)
- SLC25A16 (solute carrier family 25 member 16)
- SMNDC1 (survival motor neuron domain containing 1)
- SPTAN1 (spectrin alpha, non-erythrocytic 1)
- TCERG1 (transcription elongation regulator 1)
- TSPAN3 (tetraspanin 3)
- TUBB6 (tubulin beta 6 class V)
- XBP1 (X-box binding protein 1)
- ZBTB35 (zinc finger and BTB domain containing 35)
- ZNF232 (zinc finger protein 232)

Set: CPC012 HCC515 6H-vorinostat-10.0
